Heart Injury C0018805 mouse GSE4710 sample 75
Mus musculus, Enrichr library Disease Perturbations from GEO

Study: GSE4710
Set type: genes differentially expressed in disease samples or models against controls
Resource: http://www.ncbi.nlm.nih.gov/geo/

Up-regulated or higher (264):
1200015M12Rik, 1200016E24RIK, 3930401B19Rik, Actb, Actc1, Actg1, Adgre1, Aebp1, Akr1a1, Aldoa, Ankrd1, Anxa1, Anxa3, Apoe, Arhgdia, Arpc2, Atp1a1, Atp5f1c, Atp5mc3, Atp5pd, Atp5pf, B2m, BC031181, BC094435, Bgn,
Bicc1, Bnip3, C1qa, C1qc, C1ra, C3, C4b, Ca3, Ccdc80, Ccl21a, Ccl8, Ccn2, Ccn5, Cd74, Cd99, Cfd, Cfl1, Chchd2, Ckmt2, Col1a1, Col1a2, Col3a1, Col5a1, Col5a2, Col6a1,
Col6a2, Comp, Cox5b, Cox6a1, Cox6a2, Cox6c, Coxfa4, Crip1, Csf1r, Csrp2, Cst3, Ctla2a, Ctsc, Ctsl, Ctss, Cygb, Dad1, Dcn, Dpt, Dusp1, E430024C06RIK, Eef1a1, Eif3f, Eln, Emp1,
Eno1b, Ero1a, Fabp3, Fau, Fbln1, Fbln2, Fbln5, Fhl1, Fn1, Fndc1, Fstl1, Ftl1, Gas6, Gask1b, Gm10268, Gm10269, Gm10335, Gm10709, Gm12191, Gm16374, GM19974, Gm5526, Gm5805, Gm6788, Gnai2,
Gpi1, Gpx1, Gpx3, Grn, H2-Aa, H2-D1, H2-Eb1, H2-K1, Herpud1, Id1, Idh2, Ier3, Ifi27l2a, Ifitm2, Igfbp4, Igfbp6, Igfbp7, Igkv6-23, Igkv8-30, Islr, Itm2b, Itm2c, Lamtor3, Lgals1, LOC100044627,
LOC100048552, LOC100503721, LOC630855, Loxl1, Lrp1, Lum, Ly6a, Lyz1, Lyz2, Malat1, Mb, Mfap5, Mgp, Mif, Mmp2, Mtch1, Mxra8, Myh6, Myh7, Myl2, Myl3, Myl4, Myl6, Myl7, Myom2,
Ndrg4, Ndufa12, Neat1, Npc2, Nppa, Nppb, Nr4a1, Ogn, Pam, Pdia3, Pi16, Picalm, Pln, Postn, Ppia, Ppib, Prelp, Prkar1a, Ptgis, Ptma, Pttg1, Pmp22, Rabac1, Rbm3, Rnase4,
Rpl10, Rpl11, Rpl12, Rpl13, Rpl13a, Rpl17-ps10, Rpl17-ps9, Rpl19, Rpl21, Rpl23, Rpl23a, Rpl26, Rpl27, Rpl27a, Rpl28, Rpl3, Rpl31-ps12, Rpl31-ps17, Rpl34, Rpl35, Rpl35a, Rpl37a, Rpl37rt, Rpl38, Rpl4,
Rpl41, Rpl5, Rpl6, Rpl9, Rplp0, Rplp1, Rplp2, Rps10, Rps11, Rps12, Rps14, Rps16-ps2, Rps17, Rps18-ps6, Rps23, Rps24, Rps26, Rps27a, Rps27rt, Rps28, Rps29, Rps3, Rps3a1, Rps5, Rps8,
Rps9, Rpsa, S100a11, S100a6, Saraf, Scd1, Selenop, Serpina3n, Serpine2, Serpinf1, Serping1, Sfrp2, Sh3bgrl3, Slc25a3, Sln, Sparc, Sptan1, Srsf5, Ssu72, Tcap, Thbs4, Timp1, Timp2, Timp3, Tm4sf1,
Tmem176b, Tmsb10, Tmsb4x, Tnnc1, Tnnt2, Tnxb, Tpm1, Tpm4, Tpt1, Tuba1b, Txnip, Ubb-ps, Ucp2, Vim

Down-regulated or lower (336):
Rps2, Sqstm1, Slc38a2, Smdt1, Krt81, Rcan2, Slc25a42, Glo1, Eif4a2, Uqcc1, Ndufa9, Hibadh, Sucla2, H2bc13, Inpp5a, Myzap, Ndufv3, Fxyd1, Cish, Timm10, Sh3bgr, Hspd1, Ndufc1, Tmem106b, Slc12a7,
Dnajc15, Pdha1, Chchd2l2, Echs1, Rtl8a, Akr7a5, Ndufa10, Hadhb, Aplp2, Abcc9, Cox8b, Ndufb9, Gpx4, Tnfrsf12a, Tma7, Atp5po, Kmt5a, Stard7, Ogdh, Ndufa3, Acat1, Acaa2, Sod2, Crip2, Sod1,
LOC100505088, Bsg, Cycs, Ak1, Acacb, Rangrf, Msra, Tns1, Lmod2, Anapc13, Mrpl28, Coq10a, Slc4a3, Hopx, S100a1, Ipo7, Naa38, Pygm, Epas1, Ivns1abp, Ech1, Hspa1b, Etfa, Npepl1, Dld,
Aamp, Clasp1, Vdac1, Wnk1, Suclg2, Ephx2, Uqcc2, Immt, Nudt8, Cluh, Dmpk, Fyco1, Pgam2, Gm4076, Psmb7, BC004004, Acadvl, RAB1, Psme4, Map1lc3a, Chpt1, Naca, Gpcpd1, Fhod3, Nfs1,
Ndufs2, Csrp3, Mrpl16, Ndufs3, Selenok, Chchd1, Oaz1-ps, Lynx1, Hspb1, Tmem38a, Prkaca, Tecr, Acadm, Hba-a2, Ndrg2, Tango2, Pdhb, Ablim1, Hsp90aa1, Mid1ip1, Atp5mf, Psmb5, Sorbs1, Bag3, Prdx1,
Cpt1b, Cox4i1, Col4a1, Snrpn, Prdx2, Pygb, Asb11, Acadl, Atp5f1d, Ptprm, Myo18a, Pebp1, Atp5mk, Lamp1, Oxct1, Dlst, Pkm, Nudt3, Msantd4, Atp5me, Lsm7, Oaz2, Mrfap1, Ubr5, Ano10,
Etfdh, Pcca, Rab5if, Macrod1, Acsl1, Ndufb2, Cox7a1, Hadh, Ndufs7, Myoz2, Hrc, Uba52, Ndufa8, Plin3, Gpam, Hsph1, Uqcrb, Ndufb5, Aco2, Pdk4, Tnni3, Cep20, Fhl2, Sar1b, Alpk3,
Mdh1, Ndufs1, Mybpc3, Ndufv1, Txlnb, Slc6a8, Ndufs8, Gm8225, Lpl, Psmb6, GM19558, Chchd10, Nme2, Rpl39, Mpc1, Prdx6, Eci1, Idh3a, Uqcrfs1, Phb1, Suclg1, Phb2, Vegfa, Rab11b, Hbb-b1,
Hspa1a, Gatd3a, Fam174b, Cyc1, Cisd1, Apobec2, Mrpl42, Polr2m, Acta1, Sdha, Idh3g, Gm9790, Gstp1, Yipf7, Golga4, Trp53inp2, Atp5f1a, Decr1, Uqcr11, Ndufb11, Psap, LOC100503055, Hacd1, Cmya5, Eef1a2,
Pmpcb, Mpc2, Cpt2, Ppif, Vdac3, Mrps18a, Hspe1, Snrpc, Chchd3, Ctsd, Phyh, Atp5pb, Got1, Oaz1, Arfgef1, Ptp4a3, Cct3, Uqcrh, Ptgds, Ube2b, Akap1, Cox6b1, Slc25a11, Ndufs5, Pxmp2,
Map7d1, Dlat, Atp5mj, Smpd1, Fitm1, Eno3, Micos10, Mcee, C1qbp, Ryr2, Ndufa7, Jup, Tuba4a, Coq9, Ttn, Bltp2, Adss1, Pptc7, Gng5, Thrsp, Immp1l, Hspb8, 6720475J19Rik, Ift81, Cox5a,
Ndufb3, Ldhb, Ckm, Stmp1, Apip, Ccng1, Coro6, Csde1, Retreg1, Rpl3l, Acot13, Tmod1, Wfs1, Ndufb4, Me1, Vdac2, Fmc1, Timm23, Pde4dip, Laptm4a, Vegfb, 2310061I04Rik, Pabpc4, Gm10221, Esd,
Sdhc, Aqp1, Tmem147, Ndufa6, Smpx, Prdx3, Hspa8, Cryab, Cdc34, Kdg4, Nipsnap2, Pfkm, Ank1, Ndufa1, Hadha, Pkia, Ndufa11, Hsp90ab1, Slc2a4, Actn2, Atp5mc1, Popdc2, Dnaja1, Igf2r, Dnajb1,
Uqcrc1, Ndufs6, Casq2, Egln1, Adipor2, Cs, Grb14, Ndufb7, Gpc1, Ghitm, Etfb
